Gene set: CRCGN010_HEPG2_24H:A14
Species: Homo sapiens
Database: Harmonizome dataset Carcinogenome Chemical Perturbation Carcinogenicity Signatures
Description: hexachlorobenzene 1.0 um perturbation at 24 h in HEPG2 (Carcinogenome)
Set type: small molecule perturbation
Association: gene-small molecule perturbation associations by differential expression of gene following small molecule perturbation
Measurement: gene expression by L1000 assay

Increased expression (25):
- ATP11B (ATPase phospholipid transporting 11B (putative))
- CCL2 (C-C motif chemokine ligand 2)
- RRS1 (regulator of ribosome synthesis 1)
- MLLT11 (MLLT11 transcription factor 7 cofactor)
- STIMATE (STIM activating enhancer)
- PPP1R13B (protein phosphatase 1 regulatory subunit 13B)
- CLPX (caseinolytic mitochondrial matrix peptidase chaperone subunit X)
- CHMP6 (charged multivesicular body protein 6)
- RPP38 (ribonuclease P/MRP subunit p38)
- GSTZ1 (glutathione S-transferase zeta 1)
- EVL (Enah/Vasp-like)
- ABHD6 (abhydrolase domain containing 6, acylglycerol lipase)
- PPARG (peroxisome proliferator activated receptor gamma)
- AXIN1 (axin 1)
- MCM3 (minichromosome maintenance complex component 3)
- CEBPZ (CCAAT enhancer binding protein zeta)
- TRIM13 (tripartite motif containing 13)
- KIF5C (kinesin family member 5C)
- CXCL2 (C-X-C motif chemokine ligand 2)
- PEX11A (peroxisomal biogenesis factor 11 alpha)
- FZD1 (frizzled class receptor 1)
- WDR73 (WD repeat domain 73)
- LSR (lipolysis stimulated lipoprotein receptor)
- JADE2 (jade family PHD finger 2)
- GATA3 (GATA binding protein 3)

Decreased expression (38):
CD320, CASP7, GOLT1B, C2CD5, SLC35F2, PPP2R3C, GNAS, TSEN2, DHRS7, FABP5, VAT1, CNDP2, CDKN1B, TLR4, ADI1, ZNF586, PCNA, ITGB1BP1, CAB39, CASP3, TARBP1, MRPS2, NT5DC2, HERPUD1, YME1L1,
DERA, CDC25B, PLEKHJ1, HMG20B, CCNB2, TERF2IP, PPP2R5E, TLCD3A, MAPK13, IARS2, ERC2, CCNB1, ZMIZ1
